Gene list: BF-81-KO31_0.01uM
Species: Homo sapiens
Database: Harmonizome dataset NIBR DRUG-seq U2OS MoA Box Gene Expression Profiles
Description: Dose=0.01uM, (S)-1-(sec-Butyl)-N-((4,6-dimethyl-2-oxo-1,2-dihydropyridin-3-yl)methyl)-3-methyl-6-(6-(piperazin-1-yl)pyridin-3-yl)-1H-indole-4-carboxamide, PRC2/EZH2;EZH2 gene inhibitor targeting EZH2 (Novartis, 68210102)
Link: https://pubchem.ncbi.nlm.nih.gov/compound/68210102
Set type: drug perturbation
Association: gene-drug perturbation associations by differential expression of gene following drug perturbation
Measurement: gene expression by RNA-seq

Increased expression (1):
FA2H

Decreased expression (1):
- PPP1CA (protein phosphatase 1 catalytic subunit alpha)
